# Hgf Met Msp Ron GSE129075 2

Organism: Homo sapiens
Source: Enrichr library RNAseq Automatic GEO Signatures Human
Set type: genes differentially expressed between conditions of a GEO RNA-seq study

Up-regulated or higher (250):
AC005077.14, AC008072.1, AC026348.1, ACBD4, ACTB, ADCY2, ADORA2B, ADRM1, AFG3L1P, AGER, AKAP12, AKAP17A, AKR7L, AP5B1, AREG, ARHGDIA, ARHGEF2, ASB6, ASPRV1, BCAR3, BNIP3P11, BRD9, BTG3, C11orf24, C17orf100,
C22orf23, CAPRIN2, CASKIN1, CCDC85B, CDC42EP1, CDC42EP2, CDHR3, CDR2L, CEACAM1, CEACAM19, CEBPB, CGB7, CH17-264B6.4, CMTM3, CORO1A, CPT1A, CRYBG2, CSNK1E, CTD-2331H12.8, CXCL2, CYB5R2, CYCSP6, CYP1A1, DCAF16, DMPK,
DOC2B, DUSP2, DUSP6, DUSP7, EEPD1, EFNB1, EHD4, ELL, ELOA, EME2, EN1, ENTPD3, ERVK3-1, EXOC3L2, FBXO36, FHOD1, FJX1, FLYWCH1, FRG1DP, FSCN1, FUT1, FXR2, GBP1, GDI1, GJB2,
GJB3, GNA15, GNL3L, GOLGA3, GOLT1A, GPAT3, GPR132, GPR157, GRIN2C, GRK2, GRK6, GRPEL1, GRWD1, HNRNPA3P9, HYAL2, IER3, IPPK, IRF3, JMJD6, JUNB, KCNA7, KCTD11, KCTD5, KIAA0040, KIFC2,
KLHL29, KLHL6, KRT17P1, KRT17P2, KRT18, KRT87P, LHX6, LINC00431, LRFN4, LRP5L, MAFG, MALL, MAP3K14, MAP7D1, MARK4, MARS2, MDGA1, MICALL1, MOCS1, MPP3, MROH6, MRPL55, MRPS17P1, MYADM, MYD88,
NAB2, NBPF11, NECTIN2, NGFR, NOL12, NOL9, NPIPA1, NPIPP1, NPY4R, NRP2, NSUN5P2, OPA3, OR7A5, P2RY2, PAQR5, PDF, PDLIM2, PDZD7, PFKFB3, PHKG1, PHLDA2, PHLDB3, PHRF1, PIM3, PJA1,
PLAUR, PLEKHG5, PLEKHO1, PMS2P7, PNO1, PNP, POLR1G, POM121C, PPEF2, PPM1F, PPRC1, PRH1-PRR4, PROB1, PRPS1P2, PRR3, PSD4, PTHLH, PTPRE, PTPRH, RAMACL, RASD1, RDH13, RELT, RNF126, RP11-1223D19.5,
RP11-147I3.1, RP11-274B21.2, RP11-313P13.4, RP11-495P10.9, RP11-726G1.1, RP11-96L14.7, RP4-635E18.9, RPP25, RPSAP41, RRP36, RRS1, RSKR, RUSC1, SACK1G, SAPCD2, SCIMP, SCML2, SERPINE1, SFN, SFTPB, SH2D3A, SLC10A3, SLC41A1, SLC45A3, SLC60A2,
SMARCD3, SNAI2, SOX15, SOX7, SPATA25, SPDYE10, SPDYE6, SPOUT1, SPRY4, STC1, TAGLN, TAOK2, TCEAL3, TFAP2E, TICAM1, TINAGL1, TLNRD1, TNFAIP3, TNFRSF10A, TNFRSF10B, TNFRSF10D, TNFRSF12A, TNFRSF25, TNFRSF6B, TNFRSF8,
TNFSF11, TNK2, TOR1A, TPM4, TRIM47, TUBA4A, TUBB6, UBIAD1, UBTD1, ULK3, VASP, VEGFA, WASHC2EP, WDR76, YRDC, ZFP36, ZFP36L1, ZMYND19, ZNF263, ZNF593, ZNF77, ZNF785, ZNG1C, ZNRF2P2, ZYX

Down-regulated or lower (250):
ABHD10, ABHD17B, ABLIM1, AC010970.2, ADM, ALDH1A1, ALDH2, ALDH9A1, AMFR, ANKRD30BL, ANKRD45, AP000769.1, APBA1, APLF, ARID5B, ARL17B, ARSK, BCL2, BLOC1S5, BMF, BMS1P11, CACHD1, CALHM5, CBX5, CCDC34,
CCNG2, CDC37L1, CDKN1B, CEP19, CHMP3, CHP2, CITED2, CLDN16, CLEC2D, CNOT6, CNOT6L, COX18, CPZ, CREBRF, CREG1, CSF1, CTPS2, CXXC5, CYRIA, DDI2, DIO2, DNAJB4, DST, EFCAB5, ELAPOR1,
ELF1, ENSA, ENTREP1, EPB41, EPG5, EPHA4, ERBB3, ERMP1, ETV6, EXD2, F8A3, FAM171B, FAM78A, FAM9C, FAT4, FBXO32, FGF5, FILIP1L, FLRT3, FNBP1L, FOXA1, FOXO3, FOXP2, FRAS1, FZD2,
GATA3, GCNT4, GDAP1, GLCCI1, GLO1, GPR158, GPR87, GPX8, H2BC18, H2BC26, H2BC5, H4C14, HAMP, HBP1, HELZ, HERC6, HOXA13, HYCC1, IFT172, IFT56, IFT70A, INO80D, ISOC1, KBTBD3, KBTBD7,
KCNJ2, KITLG, KLHL24, KLHL28, LBH, LHX9, LINC00674, LNX1, LRRC2, LRRC37A, LYPLAL1, LZIC, MAN1A2, MARCKS, MARF1, MARVELD2, MCEE, MGST1, MIMS2, MINPP1, MOB3B, MTRNR2L1, MYLIP, NBAS, NCOA2,
NDUFB5, NKAPD1, NOD2, NR2C2, NR2F2, OCLN, OSTC, OTUD1, PALMD, PARM1, PCDHA13, PCDHB13, PCDHGA10, PCYOX1, PDGFC, PGBD1, PIK3IP1, PLAG1, PLCG2, PLCL2, PLD1, PLEKHF2, PLPP1, POGLUT2, POLA1,
PPP1R3C, PPP2R2B, PPWD1, PRCP, PRKAB2, PRR15L, PRRG3, PRRG4, PUM2, RAB33B, RALBP1, RASSF5, RCAN1, RETREG3, RGMB, RIN2, RNF144B, RNF146, RNF152, RNF169, RP11-345P4.6, RP11-453N18.1, RP11-474G23.1, RPL22, RPS6KA6,
RSAD2, RTN3, RWDD1, S1PR3, SALL4, SCG2, SEC14L5, SETDB2, SGK3, SIAE, SIX1, SIX4, SLC35E2A, SLC40A1, SLFN5, SLITRK6, SMCO4, SNORC, SNTB1, SOX2, SOX4, SPDYE11, SSPN, STUM, SYF2,
TBC1D32, TBC1D4, TBL1X, TCAF1, TCP11L2, TENT5A, TENT5C, TGFB3, THAP10, TIFA, TIGD7, TLR2, TMC5, TMED10, TMEM191C, TNKS, TRIM54, TSC22D3, TTC3, UBXN10, UGT1A10, UPF3B, URAHP, VAV3, VIRMA,
VPS45, WDR48, WIPI2, ZBED8L, ZBTB43, ZBTB44, ZFHX3, ZFP36L2, ZKSCAN8, ZNF114, ZNF155, ZNF189, ZNF197, ZNF254, ZNF277, ZNF300, ZNF320, ZNF33B, ZNF436, ZNF503, ZNF566, ZNF660, ZNF772, ZNF844, ZSCAN2

Study: GSE129075
